LJP006 A375 24H-PF-562271-10
Homo sapiens, Enrichr library LINCS L1000 Chem Pert

Set type: genes differentially expressed after treatment with a drug or compound
Resource: https://clue.io/

Up-regulated or higher (164):
ACKR3, ADAMTS1, ADH1B, ADIRF, ALDH5A1, ANGPTL2, AP3S1, APLP2, AQP1, ATF3, B3GALNT1, BLNK, BTG2, C2CD2, C3, CADM1, CALR, CCL5, CCL8, CCN1, CD47, CFD, CLGN, CLIC5, CLU,
COLEC12, CPE, CST3, CTSB, CTSS, CTSZ, CXCL10, CXCL12, CXCL9, CXCR4, CYBB, DSE, EGR1, EGR3, EIF5A, ENPP2, EPAS1, EPHX1, ESR1, F13A1, F8, FBLN1, FCGR1BP, FGL2, FMO2,
FOLR1, FOS, FOSB, FOXF1, FYB1, GADD45B, GLT8D2, GMPR, GP2, GPRASP1, GPX3, GSN, GUK1, GUSBP3, H1-2, H2BC21, H2BC5, H2BC8, HEXA, HLA-C, HLA-DQA1, HLA-DQB1, HLA-E, HLA-F, HMGN5,
HOMER2, IDO1, IFI27, IFITM1, IGFBP3, IKZF1, IRF8, ISG15, ISYNA1, ITM2A, JUN, LAMP2, LDB2, LDOC1, LEF1, LOX, LYN, MAPK13, MCUR1, MDFIC, MME, MMP1, MMP9, MSLN, MYC,
NDRG1, NMU, NR4A1, NR4A2, NUPR1, OXCT1, P4HTM, PDE2A, PDE8B, PDGFRA, PDGFRL, PDZD2, PLAGL1, PLAU, PLPPR4, PLVAP, PLXDC1, PRKAR2B, PRSS21, PTP4A2, PTPRC, RAB11FIP1, RBP4, RETREG1, RGCC,
RGS1, SAT1, SCD, SCG5, SCGB2A1, SCPEP1, SELENOP, SEPTIN6, SERPINA1, SERPINA5, SERPINF1, SERPING1, SLC35A3, SLC39A4, SMYD3, SNX10, SPARCL1, SSR4, STC1, TAPBP, TCF4, TFPI2, THY1, TMSB15A, TMT1A,
TNFAIP3, TPP1, TRIB1, TRIM22, TSPAN7, TTC3, TUSC3, TWIST1, TYROBP, UCHL1, UCP2, WIF1, XPNPEP1, ZFP36

Down-regulated or lower (102):
- ASPM (assembly factor for spindle microtubules)
- ATMIN (ATM interactor)
- ATP1B1 (ATPase Na+/K+ transporting subunit beta 1)
- AURKA (aurora kinase A)
- AURKB (aurora kinase B)
- BUB1 (BUB1 mitotic checkpoint serine/threonine kinase)
- CANT1 (calcium activated nucleotidase 1)
- CASP7 (caspase 7)
- CCNA2 (cyclin A2)
- CD58 (CD58 molecule)
- CDC20 (cell division cycle 20)
- CDC25B (cell division cycle 25B)
- CDK1 (cyclin dependent kinase 1)
- CDK7 (cyclin dependent kinase 7)
- CEACAM6 (CEA cell adhesion molecule 6)
- CENPA (centromere protein A)
- CENPF (centromere protein F)
- CLTA (clathrin light chain A)
- CSTF1 (cleavage stimulation factor subunit 1)
- DKK1 (dickkopf Wnt signaling pathway inhibitor 1)
- DLGAP5 (DLG associated protein 5)
- FBL (fibrillarin rRNA 2'-O-methyltransferase)
- FCGBP (Fc gamma binding protein)
- FEN1 (flap structure-specific endonuclease 1)
- FMO5 (flavin containing dimethylaniline monoxygenase 5)
- FRAT2 (FRAT regulator of Wnt signaling pathway 2)
- GLOD4 (glyoxalase domain containing 4)
- H2AX (H2A.X variant histone)
- HJURP (Holliday junction recognition protein)
- HMGB2 (high mobility group box 2)
- HOPX (HOP homeobox)
- HOXA5 (homeobox A5)
- HOXB7 (homeobox B7)
- HPGD (15-hydroxyprostaglandin dehydrogenase)
- HSPA8 (heat shock protein family A (Hsp70) member 8)
- IDI1 (isopentenyl-diphosphate delta isomerase 1)
- IFI16 (interferon gamma inducible protein 16)
- IGFBP4 (insulin like growth factor binding protein 4)
- IMP3 (IMP U3 small nucleolar ribonucleoprotein 3)
- IRS2 (insulin receptor substrate 2)
- KDM3A (lysine demethylase 3A)
- KEAP1 (kelch like ECH associated protein 1)
- KIF18B (kinesin family member 18B)
- KIF20A (kinesin family member 20A)
- KLHL9 (kelch like family member 9)
- LDLR (low density lipoprotein receptor)
- MAPK6 (mitogen-activated protein kinase 6)
- MCM10 (minichromosome maintenance 10 replication initiation factor)
- MEGF9 (multiple EGF like domains 9)
- MELK (maternal embryonic leucine zipper kinase)
- MET (MET proto-oncogene, receptor tyrosine kinase)
- METAP2 (methionyl aminopeptidase 2)
- MGAT2 (alpha-1,6-mannosyl-glycoprotein 2-beta-N-acetylglucosaminyltransferase)
- MKI67 (marker of proliferation Ki-67)
- MRPS2 (mitochondrial ribosomal protein S2)
- MSH6 (mutS homolog 6)
- MTERF3 (mitochondrial transcription termination factor 3)
- MYBPC1 (myosin binding protein C1)
- NFIB (nuclear factor I B)
- NRIP1 (nuclear receptor interacting protein 1)
- PCNA (proliferating cell nuclear antigen)
- PDHX (pyruvate dehydrogenase complex component X)
- PDS5A (PDS5 cohesin associated factor A)
- PLIN2 (perilipin 2)
- PLK1 (polo like kinase 1)
- POLE2 (DNA polymerase epsilon 2, accessory subunit)
- PPFIBP2 (PPFIB scaffold protein 2)
- PRPF4 (pre-mRNA splicing tri-snRNP complex factor PRPF4)
- PRSS23 (serine protease 23)
- PYGB (glycogen phosphorylase B)
- RAB14 (RAB14, member RAS oncogene family)
- RASA1 (RAS p21 protein activator 1)
- RGS2 (regulator of G protein signaling 2)
- RPL36AL (ribosomal protein L36a like)
- SETD5 (SET domain containing 5)
- SLC16A3 (solute carrier family 16 member 3)
- SLC38A2 (solute carrier family 38 member 2)
- SMAD1 (SMAD family member 1)
- SOX11 (SRY-box transcription factor 11)
- SPINK1 (serine peptidase inhibitor Kazal type 1)
- STXBP1 (syntaxin binding protein 1)
- SUV39H1 (SUV39H1 histone lysine methyltransferase)
- TACC2 (transforming acidic coiled-coil containing protein 2)
- TAF5 (TATA-box binding protein associated factor 5)
- TCF7L2 (transcription factor 7 like 2)
- TCN1 (transcobalamin 1)
- TFAP2B (transcription factor AP-2 beta)
- TIMM9 (translocase of inner mitochondrial membrane 9)
- TMEM97 (transmembrane protein 97)
- TMX4 (thioredoxin related transmembrane protein 4)
- TRAPPC3 (trafficking protein particle complex subunit 3)
- TUBB2A (tubulin beta 2A class IIa)
- TUBB3 (tubulin beta 3 class III)
- TUBB4B (tubulin beta 4B class IVb)
- UMPS (uridine monophosphate synthetase)
- USP1 (ubiquitin specific peptidase 1)
- UTP3 (UTP3 small subunit processome component)
- VCAN (versican)
- ZBED5 (zinc finger BED-type containing 5)
- ZC3H13 (zinc finger CCCH-type containing 13)
- ZHX2 (zinc fingers and homeoboxes 2)
- ZNF146 (zinc finger protein 146)
